Set: BRD-A36275421_2-[(chloroacetyl)(3-chloro-4-methoxyphenyl)amino]-N-(2-phenylethyl)-2-thien-2-ylacetamide_MCF7_6.0_h_10.0_um
Species: Homo sapiens
Database: Harmonizome dataset LINCS L1000 CMAP Signatures of Differentially Expressed Genes for Small Molecules
Set type: small molecule perturbation
Association: gene-small molecule associations by differential expression of gene following small molecule perturbation
Measurement: gene expression by L1000 assay

Increased expression (114):
SLC7A8, IGL, SLC2A1, TRIM38, HSP90AA1, CTSB, FOSL2, WARS1, ATP6V1D, G6PD, SLC7A11, SEL1L3, DKK1, FOSL1, CTH, COL9A3, 1060P11.3, TRIB1, HCAR3, ARL4A, LMO4, MX2, IFRD1, DUSP5, CHORDC1,
MAGEA6, HSPA6, HACD1, DNAJB1, TSC22D3, DNAJB2, ASNS, TCFL5, MCL1, PHLDA1, HMOX1, CARS1, HSPA1A, TRIB3, CFD, ATP2B1, HSPA8, CCDC59, NFIL3, AKR1C2, MAPKAPK5, GCLC, MAGEA3, HSPA2, DRC9,
AKR1C1, P4HA2, MYC, SLC1A4, CACYBP, MICALL1, DUSP2, CXCL8, TRIM16, PLAUR, DDIT4, H2BC8, DNAJA1, EIF5, STC2, MLF1, ME1, FOLR1, S100P, NAMPT, NUPR1, IGHD, KLF4, BTG1, RELB,
HERPUD1, EGR1, CEBPG, CYP1A1, DDIT3, S100A2, ZBTB20, SLC38A1, PIR, JUN, AMDHD2, SPINT2, CLU, ABHD4, PPP1R15A, GARS1, SERPINH1, TNFRSF12A, GADD45A, SNAPC1, PCK2, APOBEC3B, ATF3, ISG20, CRISPLD2,
PMAIP1, HSPH1, TARS1, SCYL3, SLC3A2, IL1R2, TXNRD1, GADD45B, ATF4, WASHC3, JMJD6, XPOT, JUNB, SERTAD2

Decreased expression (62):
- A2M (alpha-2-macroglobulin)
- ADGRF5 (adhesion G protein-coupled receptor F5)
- ADI1 (acireductone dioxygenase 1)
- AGTR1 (angiotensin II receptor type 1)
- ANPEP (alanyl aminopeptidase, membrane)
- APLP2 (amyloid beta precursor like protein 2)
- AQP1 (aquaporin 1 (Colton blood group))
- ARHGDIB (Rho GDP dissociation inhibitor beta)
- B3GNT1
- CCNE2 (cyclin E2)
- CD59 (CD59 molecule (CD59 blood group))
- CRYBG1 (crystallin beta-gamma domain containing 1)
- CXADR (CXADR cell adhesion molecule)
- DPM3 (dolichyl-phosphate mannosyltransferase subunit 3, regulatory)
- DPP4 (dipeptidyl peptidase 4)
- ENC1 (ectodermal-neural cortex 1)
- ENO1 (enolase 1)
- EPN2 (epsin 2)
- ERBB3 (erb-b2 receptor tyrosine kinase 3)
- FZD6 (frizzled class receptor 6)
- GNG11 (G protein subunit gamma 11)
- GREM1 (gremlin 1, DAN family BMP antagonist)
- HEY1 (hes related family bHLH transcription factor with YRPW motif 1)
- HOPX (HOP homeobox)
- IGFBP5 (insulin like growth factor binding protein 5)
- ITGA4 (integrin subunit alpha 4)
- KANK1 (KN motif and ankyrin repeat domains 1)
- LAMP5 (lysosome associated membrane protein 5)
- LGR4 (leucine rich repeat containing G protein-coupled receptor 4)
- LMO3 (LIM domain only 3)
- LRIG1 (leucine rich repeats and immunoglobulin like domains 1)
- MEIS2 (Meis homeobox 2)
- MLEC (malectin)
- MPPED2 (metallophosphoesterase domain containing 2)
- NFIB (nuclear factor I B)
- NT5DC2 (5'-nucleotidase domain containing 2)
- PDLIM3 (PDZ and LIM domain 3)
- PLAGL1 (PLAG1 like zinc finger 1)
- PLK1 (polo like kinase 1)
- PNMA2 (PNMA family member 2)
- POSTN (periostin)
- PSRC1 (proline and serine rich coiled-coil 1)
- PTGS1 (prostaglandin-endoperoxide synthase 1)
- PTTG1 (PTTG1 regulator of sister chromatid separation, securin)
- REG3A (regenerating family member 3 alpha)
- S100A8 (S100 calcium binding protein A8)
- SDC1 (syndecan 1)
- SDC2 (syndecan 2)
- SH3BGRL (SH3 domain binding glutamate rich protein like)
- SLC39A8 (solute carrier family 39 member 8)
- SLC4A4 (solute carrier family 4 member 4)
- SPTBN1 (spectrin beta, non-erythrocytic 1)
- SRGN (serglycin)
- TACSTD2 (tumor associated calcium signal transducer 2)
- TFPI2 (tissue factor pathway inhibitor 2)
- TGFBR3 (transforming growth factor beta receptor 3)
- TM4SF1 (transmembrane 4 L six family member 1)
- TMEM164 (transmembrane protein 164)
- TNFSF10 (TNF superfamily member 10)
- USP22 (ubiquitin specific peptidase 22)
- VDAC1 (voltage dependent anion channel 1)
- YTHDF1 (YTH N6-methyladenosine RNA binding protein F1)
